Organism: Mus musculus
Source: Enrichr library HDSigDB Mouse 2021
Set type: gene signatures collected for Huntington's disease research
Resource: https://www.hdinhd.org/

Genes (60):
Shank1, Prkacb, Prkca, Cacna1c, Prkd3, Homer1, Prkd1, Homer2, Scn1a, Prkaca, Homer3, Shank2, Adcy5, Gucy1b1, Kcnma1, Gnal, Calm1, Prkar1b, Prkch, Itpr3, Kcnq3, Cacna1d, Plcb1, Kcnd2, Cacna1b,
Gucy1b2, Cacna1a, Itpr1, Ppp1cc, Prkci, Gucy1a2, Kcnn3, Pde1b, Ppp1ca, Ppp1r1b, Shank3, Prkcg, Prkd2, Prkcz, Prkar2a, Prkcd, Pde9a, Calm2, Prkce, Itpr2, Kcnq2, Prkcq, Gucy1a1, Scn2a, Gna11,
Kcna2, Calm3, Chrm1, Drd1, Prkcb, Prkar2b, Ppp1cb, Prkar1a, Pde10a, Gnaq

Gene set: Regulation Of Intrinsic Membrane Properties And Excitability Of Striatonigral Medium Spiny Neurons In HD CHDI116
